Organism: Mus musculus
Source: Enrichr library Gene Perturbations from GEO
Set type: genes differentially expressed after knockdown, knockout, mutation or overexpression of the named gene
Resource: http://www.ncbi.nlm.nih.gov/geo/

Up-regulated or higher (276):
Aadac, Aass, Abca3, Abca8a, Abcd3, Acadvl, Acat3, Acsl5, Actb, Actg1, Adh1, Afm, Agt, Agxt, Ahcy, Ahsg, Aldh1b1, Aldh9a1, Aldob, Ang, Angptl3, Apcs, Apoa1, Apoa2, Apob,
Apoc1, Apoc2, Apoc4, Apoe, Apof, Apoh, Apom, Por, Asl, Ass1, Atp5f1b, Atp5f1e, Atp5me, Atp5mf, Atp5mj, Atp5pd, B2m, BC023105, BC094435, Bhmt, C2, C3, C6, Cbs, Cd74,
Cela1, Cfi, Chchd10, Chchd2, Chka, Clu, Cox4i1, Cox5a, Cox5b, Cox6b1, Cox6c, Cox7a2, Cp, Cps1, Crot, Cth, Ctsb, Ctsl, Cyc1, Cyp2c38, Cyp2c39, Cyp39a1, Cyp3a11, Cyp3a41b, Cyp4a10,
Cyp4a14, Cyp7a1, Dbi, Ddt, Decr1, Dhcr24, Ebp, Ech1, Egr1, Ehhadh, Elovl2, Etfa, Etfb, F2, F5, Fads1, Fads2, Fbp1, Fga, Fgb, Fgg, Fgl1, Fn1, Foxq1, Ftcd,
Gabarapl1, Gadd45g, Gapdh, Gc, Gjb1, Gldc, Gls2, Gm10221, Gm12481, Gm12508, Gm13363, Gm13430, Gm16374, Gm3579, Gm5526, Gm5805, Gm8225, Gnmt, Got1, Gpx1, Grn, H2-Eb1, H2-K1, H2-L, H2-T23,
H2bc13, H2bc4, Hacl1, Hadh, Hadha, Hal, Hamp, Hamp2, Hba-a2, Hbb-b1, Hgfac, Hhex, Hmgcs2, Hp, Hpd, Hpx, Hsd11b1, Hsd17b13, Hsd17b6, Hsd3b7, Hspa1b, Hspd1, Hspe1, Id2, Ifitm2,
Igfbp1, Igfbp2, Iigp1, Inmt, Itih2, Itih3, Itih4, Kng1, Lap3, Lcat, Lgals9, LOC100048552, Lpcat3, Lpl, Lyz1, Malat1, Maob, Gckr, Mat1a, Mbl2, Mpc2, Mpeg1, Msrb1, Mt1, Mt2,
Psap, Mup7, Naca, Nckap1, Ndufa1, Ndufa13, Ndufa2, Ndufa3, Ndufa5, Ndufa7, Ndufb4c, Ndufb9, Ndufc1, Ndufs5, Ndufs6, Ndufv3, Nnmt, Hrg, Nrn1, Pah, Pck1, Pebp1, Pglyrp2, Phlda1, Phyh,
Plg, Plin2, Rbp4, Pon1, Ppa1, Proc, Psma5, Psmb7, Ptpmt1, Pzp2, Rbp1, Rcl1, Rdh7, Rdh9, Retreg1, Retsat, Rnase4, Rnf125, Rnf145, Rpl11, Rpl19, Rpl31-ps12, Rpl31-ps17, Rpl35a, Rpl36,
Rpl36a, Rpl37a, Rpl38, Rpl39, Rpl41, Rpl9, Rplp2, Rps15a, Rps2, Rps21, Rps26, Rps27l, Rps27rt, Rps28, Rps29, Rps6-ps4, Sds, Sc5d, Sdc1, Sdc4, Serpina1c, Serpina3k, Serpina6, Serpind1, Serpinf2,
Serping1, Slc38a4, Slc3a1, Slco1a4, Sqstm1, Sult1a1, Sult1d1, Suox, Tff3, Tgtp1, Tmem256, Tmsb4x, Tpt1, Trf, Trp53inp1, Ttc36, Ttpa, Ubb-ps, Uba52, Uox, Uqcr11, Uqcrb, Uqcrfs1, Uqcrh, Vamp8,
Vtn

Down-regulated or lower (323):
Canx, Pnpla7, Rps6-ps2, Spint2, Elovl3, F2r, Saa2, Ephx1, Krt8, C8g, Akr1c6, Slc2a2, Arrdc3, Tkt, Txn1, Aldh2, GM3601, Dusp6, Rplp1, Cnih1, Aqp8, AI195470, Dnase2a, Lrrc58, Mcfd2,
Ldhd, Orm1, Acsm1, Ugt3a2, Rpl7, Acbd5, Arg1, Prdx6, Nipsnap3b, Syvn1, Alb, LOC630855, Dusp1, Mst1, Mup10, S100a10, Cyp2c70, Id3, Hspa5, Cyb5b, Pgrmc1, Nat8f2, Gstp1, Mbl1, G6pc1,
Tmed2, Slc37a4, Rarres1, Edem1, Gstm4, Oaz1, Glo1, Cebpb, Hao1, Ugt2b35, Abhd3, Gstm3, Dio1, Cyp2d22, Gjb2, Arl6ip1, Krt18, C8a, Eif4a2, Taldo1, Slco1a1, P4hb, Ssr3, Cyp2a5, Crp,
Cers2, Ap3s1, Chp1, Hmbs, Gclc, Hmgn2-ps1, Ces2c, Htatip2, Prdx1, Ugt2b5, Prodh, Ugt2b38, Mttp, Hsd3b5, Gm10709, Ttc39c, Ces1f, Ftl2-ps, Glyat, Cd81, Spcs3, Tuba4a, Akr1c12, Ces2a, Dstn,
Ddc, Skp1, Slc22a1, Kyat3, Sec14l2, Cyp2c50, Acox2, Cyp7b1, Timd2, Lrg1, Rpn1, Mpc1, Psme1, Gamt, Kdelr2, Ugdh, Rpl17, Cyb5a, Hsp90b1, Suclg1, Wfdc21, Apoa5, Magt1, RAB1, Gm10268,
Itm2b, Ivd, Upb1, Gpx4, Gm19579, Sdf2l1, Reep6, Dnajc3, Gstm1, Ppp1r3c, Apoa4, Slc25a47, Cope, Eif4a1, Serpina12, Elovl6, Lamp1, Rps12, Ugt2b34, Aacs, Mgst1, Ces1d, Creg1, Herpud1, Cyp4a12a,
Ugt2b36, Tcp1, Saa4, Serpina4-ps1, Mup3, Derl2, Slc40a1, Zfp36, Mrfap1, Rpl4, Slc25a1, Mettl9, Cyp2d9, Cdo1, Insig1, Nme2, Cyp2a12, Glul, Abcg2, Entpd5, Nudt7, Asgr1, Gm3150, Akr1a1, AW112010,
Grina, Ero1b, Gchfr, Rgn, Cyb5r3, Tmem50a, Gsta3, BC024137, Dnajb9, Fabp5, Msmo1, Slc22a7, Cyp27a1, Pygl, Idi1, Msra, Errfi1, Blvrb, Eif1, Glrx5, Acox1, Hyou1, Gm12191, Selenok, Alas2,
Agmo, Perp, Adipor2, C4bp, Aox3, Cyp2c54, Ifitm3, Cyp8b1, Fetub, Aox1, F13b, Aldh1a7, Ces1g, Thrsp, Dnajb11, Aldh6a1, Bcap31, Idh1, Gm4076, Higd1c, Eef1a1, Keg1, Degs1l, Hexa, Gsta2,
Slc27a2, Echs1, Adh4, Akr1c14, Ndfip1, Calr, Hebp1, Gstm6, Abcc3, Ghr, Ugt2b1, Gbe1, Lactb2, Bnip3, Ppib, Pdia4, Pex2, Cct6a, Slc22a30, Fth1, Rpl3, Gsta4, Gclm, LOC100504952, Scp2,
G0s2, Ftl1, Csad, Aldh1a1, Cd59a, Comt, Slc33a1, Hsd17b2, Sec24d, Sephs2, Hspa8, Cdc34, Ces2e, Manf, Cyp2c23, Agpat2, Saa1, 1200015M12Rik, Serpina3m, Scd1, Cat, Aadat, Prpsap1, Iscu, Otc,
Tfpi2, Slc35b1, Gstm2, Cyp2f2, Clptm1l, Fasn, Ces1e, Akr7a5, Spcs2, Calm1, Park7, Fdx1, Cyp2j5, Acsm5, Amfr, Serp1, Me1, Rplp0, Gdi2, Serpina1d, Tlcd2, Amd1, Serpina1a, H2-Q8, Khk,
Rida, Ubc, Osgin1, Selenbp1, Nfe2l2, Tram1, Xdh, Sord, Ces3b, Pigr, Smim14, Creld2, LOC100503721, Ugt1a10, Gsta1, Adi1, Cyp2c29, E430024C06RIK, Cfh, Creld1, Tsc22d1, Abcc2, Rps16-ps2

Gene set: Nfe2l2 deficiency mouse GSE8969 sample 183
Study: GSE8969
